Organism: Homo sapiens
Source: Harmonizome dataset Tahoe Therapeutics Tahoe 100M Perturbation Atlas
Set type: drug perturbation
Association: gene-drug perturbation associations by differential expression of gene following drug perturbation
Measurement: gene expression by RNA-seq

Increased expression (100):
EGFR HMGA2 IMMP2L SMAD3 VCL ATXN1 CCSER1 RAD51B NAALADL2 SGMS2 RCOR1 FHIT HSPA8 DOCK5 SEPTIN9 ITGA2 MPP2 SMYD3 EFNB2 LPP PDLIM5 JARID2 SLC30A10 WWOX CDK13
SLCO1B3-SLCO1B7 LAMA4 ABR SLC5A3 NUP50 OSBPL10 ZSWIM6 EHBP1 PARD3B FHL2 TRAF3 SLC4A7 MTUS1 SYNE2 HOMER1 AGAP1 LMO7 SPTAN1 EXOC4 PRELID2 HIVEP2 NCEH1 DOCK1 BCAR3 USP9X
YAP1 GATAD2A ARHGAP42 SIPA1L1 DST RRM2 SNX9 LAMB3 PPP3CA EIF4G3 AKAP13 FBXL17 ZHX2 ASPH ECT2 TEAD1 GLCCI1 DCBLD2 SAMD4A BICD1 CLIP2 NABP1 ATL2 DSPP ADGRA3
CFAP161 ITGB1 MACF1 SEC31A SLCO1B3 INTS6 ATP2B1 PRAG1 NAB1 SKAP1 GBE1 CLDND1 RERE ARL15 CMIP MYO5B DSCAM FOXP1 AGPAT3 TAS2R14 RABGAP1L MBNL1 RALGAPA1 FAT1 TBC1D5

Decreased expression (100):
PTMA, TMSB10, GAPDH, RPS6, RPL35A, AREG, PABPC1, TPT1, RPS19, RPS8, HSP90AA1, RPS3, RPLP1, CD36, RPL23, HSP90AB1, EEF2, LDHA, RPL12, RPL26, RPL37A, RPS24, IER3, ACTG1, RPLP2,
RPL9, GPRC5A, RPL34, EGR1, RPS13, HSPA5, RPL11, RPS12, EIF1, RPLP0, RPS27A, S100A6, RPS17, RPS29, RPL31, RPL5, RPS25, HSPD1, PKM, RPL7A, RPS14, ENO1, RPS4X, RPL36, UBC,
HSP90B1, CD55, MT2A, HLA-B, HMGA1, RPL32, RPS21, PHLDA1, RPL8, P4HA1, ATP5F1B, PERP, LOC102724023, NDRG1, RACK1, FOSL1, RPL15, RPS5, RPL19, RBM25, RPL35, RPL37, EEF1G, NUCKS1, PCBP2,
ZFP36L1, S100A9, RPL7, CD9, POTEF, FTL, RPS15, FERMT1, RPL10A, RPS23, LOC112694756, CBX3, S100A10, RPL18, RPS28, RPS16, RPL28, RPL36A, MDM2, TPI1, MT1X, GOLGA4, HLA-A, RPS11, OXR1

Gene list: Mitoxantrone (dihydrochloride)_SW48
Mitoxantrone (dihydrochloride) perturbation in SW48 cell line (Tahoe Therapeutics)
